Gene set: CPC007 A549 6H-ncgc00184713-01-10.0
Species: Homo sapiens
Database: Enrichr library LINCS L1000 Chem Pert
Set type: genes differentially expressed after treatment with a drug or compound
Resource: https://clue.io/

Up-regulated or higher (63):
LYPD3, HMGA2, NRF1, GH1, OGT, ZNF862, EIF5A, BCAP29, INPP4A, BMP8A, ADD3, CARHSP1, CYP2A7, EPS15, THAP9, HSPG2, CCL18, DKK3, AKR7A3, EFCAB11, CCDC85C, ASMT, RBCK1, FPGS, HACL2,
CHCHD7, P2RY2, BRD3OS, PGGHG, ITCH, IRS4, DHX9, PRLH, GARRE1, NOP14-AS1, ADRB1, H2AX, TCF7, GPRASP3, EPAS1, TACR1, CALCRL, DHRS2, MACROH2A1, ANK1, NUP210, DYRK1B, ZNF646, KCND3, BUB1,
PVR, SEC23A, TCF3, AKAP1, EDEM1, P2RY14, ZNF302, IMPDH1, CBLB, CSHL1, DKFZP434A062, DECR2, RIPOR1

Down-regulated or lower (36):
CLEC16A, CHD7, DSP, FBXO5, IPO7, JMJD7, CDK6, GYG2, ATF7IP, ALDH18A1, ATP9A, PLEKHH3, DYNLT3, ABCC6, RBM48, ST18, CDK10, H2BC8, ADSS2, SMG7-AS1, GAPDH, FPR2, GNAS, ZWINT, DEPDC1,
ZXDB, FHL1, HILPDA, RECK, ELK4, MAP2K2, CEP85, HSPA1A, EYA2, RARB, HNRNPH2
